# TCN2

Organism: Homo sapiens
Source: Harmonizome dataset CM4AI KOLF21J CRISPRi Gene Perturbation Atlas
Set type: gene perturbation
Association: gene-gene perturbation associations by differential expression of gene A following perturbation of gene B
Measurement: gene expression by RNA-seq

transcobalamin II. This gene encodes a member of the vitamin B12-binding protein family. This family of proteins, alternatively referred to as R binders, is expressed in various tissues and secretions. This plasma protein binds cobalamin and mediates the transport of cobalamin into cells. This protein and other mammalian cobalamin-binding proteins, such as transcobalamin I and gastric intrisic factor, may have evolved by duplication of a common ancestral gene. Alternative splicing results in multiple transcript variants.[provided by RefSeq, May 2010] (NCBI Entrez Gene Database, 6948)

Increased expression (270):
OR52H1, TRPV5, ARSI, DRP2, B3GALT2, CPB1, CHL1, ANKK1, NUDT18, S100A2, CHD5, PTGS2, OTUD6A, GPR20, KCNMB1, SLC46A2, NXPH3, LYST, CNTNAP4, DDN, C8orf48, GJB1, MUC5B, SULT1A4, RSPO3,
TNFSF18, NMB, SPHK1, LOXL4, MROH2A, CHRDL2, GGN, OXER1, DNAH8, GPRC5A, ADAM20, VPS37A, PADI1, SDSL, CD22, GPRC5B, OR5A1, THSD1, HMX3, OR2B11, HIC1, SLC22A6, GAD2, FBLN7, TECTB,
BTBD19, METTL21C, FAM81B, RGPD5, SPEGNB, GOLGA6L7, ERVW-1, HAO2, C3AR1, YIPF7, HBG2, SPI1, OR2T8, PKD2L1, MLN, C1QTNF9B, NECTIN4, DEPP1, NSG2, MDFIC2, TMEM272, EZHIP, IQCN, CFAP276, SEPTIN12,
GARIN5B, H2BW1, VXN, CLXN, GPRASP3, IFIT1B, TMEM40, TEX101, HDC, COL19A1, CFHR3, SIX6, HLF, HRH4, COL7A1, CD5, INHBC, PDE6A, POLR2J2, OLAH, TMEM235, LY6K, IMPG1, KCND3, GATA3,
SDR16C5, ASIC4, FMR1NB, VCX3B, MYH13, AWAT1, C1orf162, CHADL, OR56A1, ZNF624, GOLGA6B, ADAM7, SULT2A1, NIPAL4, SLC6A13, CLEC4G, POU2AF1, FAM209A, PCDHGA7, SERPINA5, IL21R, EMX2, POU1F1, OR56A4, LRTM2,
PIH1D2, BTNL2, C11orf91, AQP7, CXCR4, CXCR6, S100Z, MFHAS1, CYP2A6, ISLR, KCNN4, ADGRD1, OR4D2, UBXN10, IFI35, CDH22, TRIM7, FAIM2, GPR142, HLA-DMB, HPGDS, TTC24, CTSF, INSM1, SDS,
TEKT5, KLK15, FBXL22, PRPH, BTNL9, CFB, ITGA11, SLC17A8, SCNN1B, HTR1B, PNLIP, FOXN3, FAM25G, ITPKA, TBPL2, LCP2, GABRD, LRRC74B, KCNJ10, FGF17, ALDH1L1, GNG8, SERPIND1, SLITRK1, ZMYND10,
BARHL2, PTGDR, ADIRF, CARD9, ASAH2, CYP2W1, TRPM2, IER5L, RGS13, NIM1K, IL10RA, GAGE10, C10orf90, RPA4, KCNK4, PIP5K1A, ATG2B, CHRNA9, SPAG1, MICAL2, ABLIM2, TRIM72, SLC7A6, SYNPO2L, TEX9,
OBSL1, SDF2, PDE11A, PLCL2, PLCXD3, LRRC36, STAG2, OXA1L, POLR1E, BNIP3, RYR2, GANAB, MGAT3, HLA-DOA, IFT43, NFIL3, B4GALT5, KCTD1, UBE2O, CDK19, POGZ, PLAC1, AKAP3, ABTB3, HTR3E,
STOML2, PPM1H, ZNF423, IHO1, AK5, LINC02983, FNBP4, FUBP1, PPP1R14A, MED27, ARHGAP39, IRF2BP1, AKNA, PRPF18, SERPINE2, SNX6, CDIN1, PITRM1, SRRM4, AFF1, HECW2, NOTCH2, DSG2, TCF7L2, TXNDC5,
INVS, CBL, AHRR, ERBB4, PIPOX, ADAMTS6, CKMT2, ZNF133, PLEKHA5, TCP11L1, VEZT, POLB, HIBADH, PPP1R3E, DNAH6, IFITM1, ROBO3, TGFBR1, KIAA1328, TMEM114

Decreased expression (153):
CHRFAM7A, IGSF21, PRB2, GPR34, FKBP6, SYCP2, GIPC3, ATG4A, ENPP6, KCNH1, TLR7, CD80, CPM, STK11IP, ZFP3, FOSL2, TASP1, OR10AG1, ALPK1, SLA2, KIRREL2, FAM86B2, HSPE1, CHCHD3, PKP1,
GPHA2, LIPT2-AS1, IRF2-DT, OR10A2, SFTPD, LOC112694756, TAPBPL, FDFT1, RAMACL, SPAAR, TRAF1, CHTF8, NFE2, WNK4, BTK, AGL, C1QBP, AMT, ELMOD1, ARHGAP27, ZNF394, DHX58, PRDX6, PLXNC1, ZFR,
C1orf35, RRAGA, PCDH17, TPH2, SLC67A1, GPKOW, HNRNPK, SLC25A4, TMEM68, FBXO27, RPL6, CHD1, HECW1, NCOA7, RELT, JHY, ZNF304, CPT1B, OR2H2, SCRN2, RPS16, RAB1A, WDTC1, GTF2A2, AGO1,
CCDC107, TMEM98, CFAP144, PTX3, CASKIN1, PLCH1, HNMT, TBCK, RPS18, RPL4, SZT2, SLC48A1, CSK, TBC1D24, WDR13, ZNF23, LYSMD1, PLA2G4B, DNAH2, FBXO4, P2RY12, SMAD9, CFAP70, ATP5MC1, RAD54B,
MXD1, RND3, SNRPA1, ATP1B1, SSNA1, SPATA2L, SLC25A29, FBXO21, KLHL21, NDUFS5, CLDN10, CFAP36, SIAH1, NCAN, ZNF684, ZNF154, LAMA2, SAMD1, SLC39A8, RADIL, ACOX3, RPP30, GRIP2, PCOLCE2, FBXL14,
MINK1, UBAP1L, LRRTM4, NLRP2, FREM2, ADGRA2, ARFGAP1, ZNF619, CEP85L, CENPC, SRI, NTAQ1, ZNF300, OARD1, DAAM2, TRMT61A, PIAS2, ATN1, NFX1, RPA2, ASPHD2, SSBP1, GALNT12, CDAN1, CPEB3,
PSMA4, HERPUD1, RPL28
